Organism: Homo sapiens
Source: Harmonizome dataset NIBR DRUG-seq U2OS MoA Box Gene Expression Profiles
Set type: drug perturbation
Association: gene-drug perturbation associations by differential expression of gene following drug perturbation
Measurement: gene expression by RNA-seq

Increased expression (21):
LGALS1, RHOG, RPP21, LSM7, NDUFS4, CDC20, GAPDH, RPL28, POLD2, FAU, RPS15, RPS18, S100A6, UBB, UBC, NDUFS7, KRT18, ECI1, RPS7, NDUFA11, RPS27

Decreased expression (5):
NFKBIA, PGK1, SPG21, UBAP2, TUT1

Gene list: AE-00-WU78_10uM
Dose=10uM, 1H-Benzimidazol-2-amine, 6-chloro-, 5-HT3 receptor ligand targeting HTR3B, HTR3C, HTR3D, HTR3E (Novartis, 21527)
Link: https://pubchem.ncbi.nlm.nih.gov/compound/21527
